LJP007 HCC515 24H-TPCA-1-10
Homo sapiens, Enrichr library LINCS L1000 Chem Pert

Set type: genes differentially expressed after treatment with a drug or compound
Resource: https://clue.io/

Up-regulated or higher (90):
RETREG1 H2BC12L XPOT SLC1A4 CIRBP PSAT1 CEACAM6 TXNIP IFITM1 SLC7A11 RTN1 SERPINI1 ABHD4 SHMT2 PHGDH IRS2 MEF2C ARF4 AARS1 SLPI NUPR1 ATF4 FUCA1 CFD MTHFD2
DEPTOR EIF4EBP1 CHST15 TMED10 SEZ6L2 ERP29 PLCB4 GFPT1 CBS TSC22D3 MSLN ARHGEF2 ASNS SULT1A1 ARG2 H1-0 HSD17B11 OLFM4 XYLT1 RGS10 HDAC6 SEL1L3 SNHG32 CTH CD55
TBL1X S100P GARS1 HSPA13 FXYD5 IFITM2 MAGED2 PLAC8 WFDC2 ITGBL1 YARS1 GPC4 DNAJB9 PDLIM5 CARS1 SQSTM1 SHC1 CSTA EPRS1 REEP5 AGR2 XBP1 GPATCH8 PYCR1 IFRD1
RASA1 TRAK2 HMOX1 CCPG1 SARS1 ALDH3A2 SELENBP1 HLA-DMB NEAT1 HAX1 CCDC92 SORBS2 AQP3 CLIC4 TRAM1

Down-regulated or lower (95):
ACKR3, ACSL3, ADM, AK4, ARG1, ARL4C, ASRGL1, ATAD2, AURKB, BPHL, CADM1, CAPN1, CAV1, CAV2, CCL2, CD24, CD59, CDK1, CDKN2C, CHI3L1, CHIC2, CKS2, COL1A2, COL4A1, COL6A1,
COL6A2, CSRP2, CXCL10, CXCL9, DKK3, DTL, DUSP2, EGLN3, EHD1, EML1, EPHB2, EZH2, FABP5, FANCI, FASN, FEN1, FEZ1, FOSL1, GALNT6, GATM, GBP1, GINS2, GPM6B, GPNMB, GPRC5B,
H2AX, HELLS, HILPDA, HOXB6, HOXB7, HSPD1, IFI27, INAVA, KCNMA1, KLK5, KRT5, LOC100505650, MCAM, MGAM, MGLL, MRPL12, NFIB, PDGFRA, PDZRN3, PEG10, PLAT, PLAU, PLBD1, PLOD2, PNP,
PTPRZ1, RRM2, SGCE, SLC26A2, SLC43A3, SLC5A3, STAT1, STC1, TCTN1, TFAP2A, TFRC, TLE1, TNFSF10, TOP2A, TRIP13, TUBB2A, TUBB2B, TUBB3, TUBB4B, ZIC1
